Organism: Homo sapiens
Source: Harmonizome dataset CM4AI KOLF21J CRISPRi Gene Perturbation Atlas
Set type: gene perturbation
Association: gene-gene perturbation associations by differential expression of gene A following perturbation of gene B
Measurement: gene expression by RNA-seq

Increased expression (263):
ART3, EFCAB12, CALHM2, IL32, BTN1A1, INPP4B, ITGA10, MORC1, PARP15, SLC2A2, LRRC36, NRROS, OCM, DUSP29, CHRND, BHLHA15, ELL3, HRH1, PLCXD3, ACE2, DNAI2, NRG2, PARVG, LMNTD2, AVPR2,
TM4SF20, SKOR2, OSR2, CASP4, SIX3, FOLR1, ABCC2, PDE6A, ZNF503, PLB1, IGFL2, SPINK6, MGAM2, PNMA5, AIFM3, OLIG1, ACOT12, AVP, MYO1H, SPACA4, FAM181B, TNFSF4, ITIH6, SERTM1, LEP,
TWIST1, BFSP2, KRT80, TAS2R1, TNIP3, MOGAT3, PECAM1, SLC39A4, TRPV6, MROH2B, SHE, FOXJ1, MISP, XCL1, CFHR3, CATSPERT, PLAAT4, SQOR, NFIX, TMOD4, YPEL4, ST6GALNAC2, GPX5, ALX4, UNC5CL,
RHCE, GK3, CFAP157, FAM90A11, DRC5, TEKTL1, THSD8, STRIT1, LRRC8C-DT, OOSP4B, RAMACL, LHFPL7, DEFB131B, VXN, FMO2, PDF, NXPE1, IRF4, CLDN2, PCDHB12, PCDHA7, PCDHA2, CAPN14, ELAVL4, TBX20,
ARHGDIB, HPR, TMEM236, PRG4, PCDHGC3, GDF3, LRRC72, ABHD15, VCX3B, SASH3, UTS2, PRR19, MSX1, AKAP3, HPX, IL40, IGFBP7, ITGBL1, KISS1, ANKS4B, RNF128, A3GALT2, LRRK2, PDCL2, C1orf185,
CFAP47, CHRNA1, IL9R, MXRA5, MORN5, OR13A1, DNAJC22, BCO1, SMKR1, GOLGA6B, GOLGA6A, TRADD, C11orf16, CDH10, NOX3, PTGIR, ANKRD66, CXCR6, LYG2, DQX1, PAGE4, MRAP, SV2C, GPR12, DRD4,
TCEA3, B4GALNT1, GALP, KIF12, OPTC, OR14A2, IL33, TMEM215, TREML1, HCLS1, PLA2G2C, ASCL3, GPD1, PLA2G5, ZC2HC1B, CXorf58, RHOJ, MEPE, LAMB3, IRX4, ADCY4, GPR149, CCDC166, DBX2, PRH2,
TBC1D28, SDS, LPAR5, EPO, SLITRK1, PPEF2, DEFB134, GPR150, ERVV-2, TRPM8, NYX, TCAP, CLCA1, NGLY1, BMERB1, GLRB, KIFC2, RCSD1, TRIM54, FBXO2, CSGALNACT2, NFATC4, FGD5, SSTR2, ATP8B3,
RAB38, MEGF11, SEC16A, RTP1, FRMPD2, FAM186B, LZTS2, BSG, SLC41A3, MAPK3, XRCC1, KLF9, THBS2, C19orf85, G0S2, SLC44A4, DIS3, POU5F1, MASTL, KCNC1, H2AC21, ZFP64, CTDP1, KANK4, EIF2AK4,
PLEKHA6, OR2A12, TMEM265, ATG5, BSDC1, PLEKHO1, EGFR, SELENOV, CDC20, SNTA1, LTV1, FILIP1L, TRNT1, CNDP2, GAL, TAF7, AIMP2, HELB, FUOM, PA2G4, TRPM4, EIF2B5, CATSPERQ, IFFO1, VPS25,
VRK2, TMEM177, PDE6B, CAVIN3, NRTN, TMEM185B, RRAS, NELFE, HADH, PODXL2, LLGL1, ABHD13, PTGR1

Decreased expression (110):
- CAPN6 (calpain 6)
- SAXO1 (stabilizer of axonemal microtubules 1)
- CRK (CRK proto-oncogene, adaptor protein)
- MMP28 (matrix metallopeptidase 28)
- NOTO (notochord homeobox)
- RNF43 (ring finger protein 43)
- KCTD11 (potassium channel tetramerization domain containing 11)
- TNC (tenascin C)
- CD164L2 (CD164 molecule like 2)
- ZNF829 (zinc finger protein 829)
- NGB (neuroglobin)
- LRRC66 (leucine rich repeat containing 66)
- IRF2-DT (IRF2 divergent transcript)
- SRC (SRC proto-oncogene, non-receptor tyrosine kinase)
- H2BC17 (H2B clustered histone 17)
- HASPIN (histone H3 associated protein kinase)
- TEDC1 (tubulin epsilon and delta complex 1)
- MYH3 (myosin heavy chain 3)
- GCSAM (germinal center associated signaling and motility)
- HAL (histidine ammonia-lyase)
- SCN7A (sodium voltage-gated channel alpha subunit 7)
- CYP2F1 (cytochrome P450 family 2 subfamily F member 1)
- RBM34 (RNA binding motif protein 34)
- LTC4S (leukotriene C4 synthase)
- STAB1 (stabilin 1)
- CRTAC1 (cartilage acidic protein 1)
- SLC35F4 (solute carrier family 35 member F4)
- ITGA8 (integrin subunit alpha 8)
- ZNF703 (zinc finger protein 703)
- RBPJL (recombination signal binding protein for immunoglobulin kappa J region like)
- ADORA1 (adenosine A1 receptor)
- APOB (apolipoprotein B)
- AQP3 (aquaporin 3 (Gill blood group))
- EFCC1 (EF-hand and coiled-coil domain containing 1)
- SOCS4 (suppressor of cytokine signaling 4)
- DNAAF9 (dynein axonemal assembly factor 9)
- SCAF1 (SR-related CTD associated factor 1)
- ELP4 (elongator acetyltransferase complex subunit 4)
- SUSD6 (sushi domain containing 6)
- CASP10 (caspase 10)
- SNAPIN (SNAP associated protein)
- GASK1A (golgi associated kinase 1A)
- H1-1 (H1.1 linker histone, cluster member)
- RGN (regucalcin)
- CHRNA9 (cholinergic receptor nicotinic alpha 9 subunit)
- PCDHB15 (protocadherin beta 15)
- GLDN (gliomedin)
- ZNF678 (zinc finger protein 678)
- MCEE (methylmalonyl-CoA epimerase)
- APPL1 (adaptor protein, phosphotyrosine interacting with PH domain and leucine zipper 1)
- PCBD2 (pterin-4 alpha-carbinolamine dehydratase 2)
- TRIM16 (tripartite motif containing 16)
- DCX (doublecortin)
- TPRG1 (tumor protein p63 regulated 1)
- WWC1 (WW and C2 domain containing 1)
- PDE3B (phosphodiesterase 3B)
- E2F1 (E2F transcription factor 1)
- EYA1 (EYA transcriptional coactivator and phosphatase 1)
- CA13 (carbonic anhydrase 13)
- ILRUN (inflammation and lipid regulator with UBA-like and NBR1-like domains)
- TP53BP2 (tumor protein p53 binding protein 2)
- CYP4Z1 (cytochrome P450 family 4 subfamily Z member 1)
- WASHC1 (WASH complex subunit 1)
- TBKBP1 (TBK1 binding protein 1)
- OMG (oligodendrocyte myelin glycoprotein)
- SCAF8 (SR-related CTD associated factor 8)
- TRAF3 (TNF receptor associated factor 3)
- PIEZO1 (piezo type mechanosensitive ion channel component 1 (Er blood group))
- ITGA7 (integrin subunit alpha 7)
- SLC35B4 (solute carrier family 35 member B4)
- LRRC8E (leucine rich repeat containing 8 VRAC subunit E)
- CST6 (cystatin E/M)
- GALR1 (galanin receptor 1)
- TBC1D22A (TBC1 domain family member 22A)
- RBM11 (RNA binding motif protein 11)
- SCN9A (sodium voltage-gated channel alpha subunit 9)
- KCTD14 (potassium channel tetramerization domain containing 14)
- SRSF1 (serine and arginine rich splicing factor 1)
- ZBTB7A (zinc finger and BTB domain containing 7A)
- EIF2S3 (eukaryotic translation initiation factor 2 subunit gamma)
- NEK2 (NIMA related kinase 2)
- FAXDC2 (fatty acid hydroxylase domain containing 2)
- C9orf40 (chromosome 9 open reading frame 40)
- AFTPH (aftiphilin)
- PLPPR5 (phospholipid phosphatase related 5)
- SLC4A11 (solute carrier family 4 member 11)
- GAP43 (growth associated protein 43)
- SEPTIN4 (septin 4)
- BPTF (bromodomain PHD finger transcription factor)
- FBXO31 (F-box protein 31)
- MCM7 (minichromosome maintenance complex component 7)
- E2F4 (E2F transcription factor 4)
- RP2 (RP2 activator of ARL3 GTPase)
- TMEM14B (transmembrane protein 14B)
- CLIP3 (CAP-Gly domain containing linker protein 3)
- REDIC1 (regulator of DNA class I crossover intermediates 1)
- EFNA2 (ephrin A2)
- KRCC1 (lysine rich coiled-coil 1)
- ELAVL2 (ELAV like RNA binding protein 2)
- KDM5B (lysine demethylase 5B)
- TEX10 (testis expressed 10)
- BNIP3L (BCL2 interacting protein 3 like)
- DGAT1 (diacylglycerol O-acyltransferase 1)
- AASS (aminoadipate-semialdehyde synthase)
- NXPH1 (neurexophilin 1)
- XRCC3 (X-ray repair cross complementing 3)
- ALDH16A1 (aldehyde dehydrogenase 16 family member A1)
- PAM (peptidylglycine alpha-amidating monooxygenase)
- RBP2 (retinol binding protein 2)
- ZNF624 (zinc finger protein 624)

Gene list: SKIC3
SKI3 subunit of superkiller complex (NCBI Entrez Gene Database, 9652)
